# Bna4 Suppressor Deletion In Htt103Q Yeasts Vs Control Htt25Q Strain GSE18644

Organism: Mus musculus
Source: Enrichr library HDSigDB Mouse 2021
Set type: gene signatures collected for Huntington's disease research
Resource: https://www.hdinhd.org/

Genes (1573):
Aadat, Aamp, Aars2, Aass, Abat, Abcb10, Abcb7, Abcc1, Abcc12, Abcc2, Abcc3, Abcc5, Abcc6, Abcd1, Abcd2, Abcf2, Abhd1, Abhd11, Abhd3, Abhd4, Abhd5, Acaca, Acacb, Acbd7, Acer3,
Aco2, Acod1, Acp1, Acsf3, Acsl1, Acsl3, Acsl4, Acsl5, Acss1, Acss2, Actr1a, Actr1b, Actr8, Adck2, Adhfe1, Adipor1, Adipor2, Adsl, Afg1l, Afg3l2, Agl, Agpat3, Agxt, Aimp1, Ak2,
Ak3, Ak4, Ak6, Akr1b7, Alas1, Alas2, Aldh18a1, Aldh1a2, Aldh1a3, Aldh1a7, Aldh1b1, Aldh2, Aldh3a1, Aldh3a2, Aldh3b1, Aldh3b2, Aldh4a1, Alg14, Alg3, Alg8, Alg9, Allc, Amd1, Ammecr1, Ammecr1l,
Ampd1, Ampd2, Ampd3, Amt, Anapc11, Anapc5, Ap1b1, Ap1m1, Ap1m2, Ap2a1, Ap2a2, Ap2m1, Ap2s1, Ap3d1, Apip, Aprt, Arf6, Arg1, Arg2, Arhgdia, Arhgdib, Arhgdig, Arl1, Arl2, Arpc1a,
Arpc1b, Arpc2, Arpc4, Arpc5, Arpc5l, Arv1, Asns, Ass1, Atad1, Atad2, Atad2b, Ate1, Atg2b, Atg9a, Atg9b, Atic, Atox1, Atp10a, Atp10d, Atp13a1, Atp13a2, Atp13a3, Atp2b2, Atp2b4, Atp2c1,
Atp2c2, Atp6v0a1, Atp6v0a2, Atp6v0a4, Atp6v0c, Atp6v1b1, Atp6v1b2, Atp6v1c1, Atp6v1c2, Atp6v1g1, Atp6v1g3, Atp7a, Atp7b, Atp9a, Atp9b, Atr, Atxn10, Aurka, Aurkb, Aurkc, Azin1, Azin2, Bcap31, Bcat1, Bcat2,
Bcs1l, Bdp1, Becn1, Becn2, Blm, Blmh, Bmp2k, Bola2, Bola3, Brix1, Btaf1, Bub1, Bub1b, Bub3, Bud13, Bysl, Cab39, Cab39l, Cacna1b, Cad, Calr, Camk1, Camk1g, Camkk2, Canx,
Cap1, Cap2, Capza1, Capza2, Capza3, Carnmt1, Cat, Cbs, Ccnc, Ccs, Cct3, Cct8, Cd2bp2, Cda, Cdc123, Cdc14a, Cdc14b, Cdc16, Cdc25a, Cdc37, Cdc37l1, Cdc40, Cdc45, Cdc50a, Cdc50b,
Cdc5lrt1, Cdc7, Cdk12, Cdk18, Cdk2, Cdk5, Cdk7, Cds1, Cds2, Cdyl, Cdyl2, Cenpe, Cept1, Cetn3, Cfdp1, Chac1, Chac2, Chaf1b, Chchd10, Chchd2, Chchd4, Chd1, Chd2, Chek2, Chka,
Chkb, Chmp1b, Chmp2a, Chmp3, Chmp5, Chmp6, Chpt1, Chtf18, Ciapin1, Clgn, Clint1, Cln3, Clpx, Cltc, Cluh, Cmbl, Cmss1, Cnn2, Cnot1, Cnot2, Cnot3, Cnot6, Cnot6l, Cnot9, Coa4,
Cog3, Copa, Copb2, Copg1, Copg2, Copz1, Copz2, Coq2, Coq7, Coq8a, Coq8b, Coq9, Cox10, Cox11, Cox17, Cox5a, Cox5b, Cox6a1, Cox6a2, Cox6b1, Cox6b2, Cpox, Cps1, Cpsf2, Cpsf3,
Cpsf4, Crcp, Crls1, Cry2, Csl, Csnk2b, Ctdnep1, Ctdp1, Ctdsp1, Ctdsp2, Ctdspl, Ctns, Ctps2, Ctr9, Ctsa, Ctu2, Cul1, Cux1, Cwc22rt1, Cwc27, Cwf19l1, Cwh43, Cyb5b, Cyb5r2, Cycs,
D2hgdh, Dad1, Dbi, Dbnl, Dcaf13, Dcaf7, Dclre1a, Dcp2, Dcph1, Dcps, Dctd, Ddi1, Ddi2, Ddx10, Ddx11, Ddx17, Ddx18, Ddx24, Ddx27, Ddx31, Ddx3x, Ddx3y, Ddx47, Ddx5, Ddx51,
Ddx52, Ddx54, Derl1, Dgat1, Dhfr, Dhodh, Dhrs11, Dhrsx, Dhx15, Dhx16, Dhx33, Dhx57, Dhx8, Dip2a, Dip2b, Dip2c, Dkc1, Dlat, Dmc1, Dna2, Dnaja1, Dnaja4, Dnajb1, Dnajc21, Dnm1l,
Dnpep, Dnttip2, Dock1, Dohh, Dolpp1, Dop1a, Dot1l, Dpp10, Dpp4, Dpp6, Drap1, Dscc1, Dus1l, Dus2, Dync1h1, Dynll1, Dynll2, Ears2, Eci3, Ecpas, Edf1, Eef1a2, Eef1b2, Eef1d, Eef1g,
Efl1, Eid3, Eif2a, Eif2ak4, Eif2b2, Eif2b4, Eif2b5, Eif2s2, Eif3a, Eif3b, Eif3i, Eif4a3l1, Eif4e, Eif4e1b, Eif5, Eif5a, Eif5a2, Eif6, Elac2, Eloc, Elp2, Emc1, Emc3, Emg1, Endog,
Eno1b, Eno2, Eno3, Enpp1, Enpp2, Enpp3, Enpp4, Enpp5, Enpp6, Epn2, Ercc2, Ercc4, Ercc5, Ercc8, Ermp1, Ern2, Ero1a, Ero1b, Espl1, Etf1, Evi5l, Exo1, Exoc1, Exoc2, Exoc4,
Exoc6, Exoc6b, Exoc7, Exoc8, Exog, Exosc10, Exosc4, Exosc5, Fa2h, Fap, Farsa, Fbl, Fbll1, Fbp1, Fbp2, Fbxl20, Fdft1, Fdps, Fdxr, Fen1, Fggy, Fhit, Fig4, Fign, Fignl1,
Fignl2, Fkbp1a, Fkbp1b, Fnbp1, Fnbp1l, Fnta, Fntb, Folh1, Fpgs, Fry, Fryl, Galm, Ganab, Ganc, Gapdhrt2, Gapdhs, Gar1, Gbf1, Gck, Gcn1, Gcsh, Gda, Gfer, Gfm1, Gga2,
Ggps1, Ggt1, Ggt5, Ggt7, Gid4, Gid8, Gk2, Gldc, Glo1, Glrx2, Glrx5, Gmfb, Gmfg, Gmip, Gna11, Gna12, Gna13, Gna14, Gna15, Gnai1, Gnai2, Gnai3, Gnal, Gnao1, Gnaq,
Gnl3, Gnl3l, Gnpnat1, Gosr1, Got2, Gpaa1, Gpcpd1, Gpd1, Gpd1l, Gpt, Gpt2, Gpx4, Gpx7, Gpx8, Gramd1a, Gramd1b, Gramd1c, Grhpr, Grpel1, Grpel2, Grtp1, Grwd1, Gsr, Gss, Gtf2b,
Gtf2e1, Gtf2h2, Gtf2h4, Gtf3c3, Gtf3c5, Gtpbp3, Gtpbp4, Gtpbp8, Guf1, Guk1, Gykl1, Gys1, Gys2, H2ac20, H2ac21, H2aj, H2ax, H2az1, H2az2, Haao, Hacd1, Hacd2, Hacl1, Hagh, Haghl,
Hao1, Hao2, Hddc2, Hells, Hemk1, Hikeshi, Hip1, Hip1r, Hipk2, Hipk3, Hira, Hk1, Hlcs, Hmbs, Hmces, Hmgcr, Hscb, Hsd17b12, Hsd17b3, Hsd17b4, Hsp90aa1, Hsp90ab1, Hspa1a, Hspa1b, Hspa1l,
Hspa2, Hspa4, Hspa4l, Hspa8, Hspa9, Hspd1, Hspe1-rs1, Hsph1, Htatsf1, Iah1, Iars2, Iba57, Ide, Idh1, Idh2, Idh3a, Idnk, Ido1, Ido2, Ighmbp2, Immp1l, Immp2l, Imp3, Imp4, Impa1,
Impa2, Impdh1, Impdh2, Ing3, Ing4, Ing5, Ino80, Ino80c, Ipo11, Ipo4, Ipo5, Ipo7, Ipo8, Iqgap1, Iqgap2, Iqgap3, Isca1, Isca2, Iscu, Ist1, Isy1, Isyna1, Iws1, Kat5, Kdm5b,
Kif11, Kifc5b, Klhdc4, Kmo, Kpnb1, Kti12, Kynu, Lars2, Lclat1, Ldah, Ldhd, Lig1, Lig4, Lipt1, Lipt2, Lonp1, Lpcat3, Lpgat1, Lsm1, Lsm12, Lsm2, Lsm3, Lsm8, Lss, Ltn1,
Luc7l, Luc7l2, Lyar, Lyrm4, Mad2l1, Magt1, Man2c1, Map2k5, Mapk1, Mapk3, Mapk7, Mapre1, Mapre2, Mapre3, Marchf6, Mat1a, Mat2a, Mboat1, Mboat2, Mccc1, Mcm2, Mcm3, Mcm4, Mcm6, Mcm7,
Mdh2, Mdp1, Me1, Me2, Mecr, Med14, Med21, Med31, Med7, Metap1, Metap2, Mettl14, Mettl3, Micos10, Minpp1, Mios, Mipep, Mlh3, Mms19, Mnat1, Mogs, Mon1a, Mon1b, Mon2, Mpc2,
Mpv17, Mrm2, Mrpl11, Mrpl12, Mrpl13, Mrpl32, Mrpl34, Mrpl36, Mrpl4, Mrpl46, Mrpl58, Mrps12, Mrps14, Mrps16, Mrto4, Msh2, Msh3, Msh6, Msi1, Msmo1, Msrb3, Mtg1, Mtg2, Mtif2, Mto1,
Mtor, Mtrex, Mtrf1, Mtrf1l, Mybbp1a, Myef2l, Myg1, Myh1, Myh10, Myh11, Myh13, Myh14, Myh15, Myh2, Myh3, Myh4, Myh6, Myh7, Myh7b, Myh8, Myh9, Myl1, Myl3, Myl4, Myl6,
Myl6b, Myo1e, Myo1f, Myo5a, Myo5b, Myo5c, Naa15, Naa16, Naa20, Naalad2, Naaladl1, Naaladl2, Nadk, Nags, Nalcn, Napepld, Nars2, Nat10, Naxd, Naxe, Ncapd2, Ncapg, Ncaph, Ncbp1, Ncbp2,
Ndc80, Ndor1, Nedd4l, Nek2, Nfs1, Nfyb, Ngdn, Ngly1, Nhp2, Nifk, Nipbl, Nit1, Nit2, Nmd3, Nme1, Nme2, Nme3, Nme4, Nob1, Noc2l, Noc3l, Nol6, Nolc1, Nom1, Nop14,
Nop2, Nop53, Nop56, Nop58, Npc1, Npc1l1, Npepps, Nploc4, Nprl2, Nprl3, Nsa2, Nsdhl, Nsmce4a, Nsun5, Nthl1, Ntmt1, Nudt12, Nuf2, Nup155, Nup98, Nutf2, Nvl, Nxf1, Nxf3, Nxf7,
Oat, Odc1, Ogdh, Ogdhl, Ola1, Oplah, Orc4, Orc5, Ormdl1, Ormdl2, Ormdl3, Osbpl5, Osbpl6, Osbpl7, Osbpl8, Otc, Ovca2, Oxa1l, Oxsm, Pabpc1, Pabpc1l, Pabpc4, Pabpc4l, Pabpc5, Pafah1b1,
Pak1, Pak2, Pak3, Pan2, Parl, Pask, Pbdc1, Pbp2, Pcbp3, Pcna, Pcsk9, Pdcd5, Pdcd6ip, Pdpk1, Pdss1, Pdss2, Pdxk, Pes1, Pex1, Pex10, Pex11a, Pex11b, Pex13, Pex2, Pex5,
Pex5l, Pex6, Pfkfb1, Pfkfb2, Pfkfb3, Pfkfb4, Pfkl, Pfkm, Pfkp, Pgap1, Pgghg, Pgls, Pgm1, Pgm2, Pgm2l1, Pgm5, Pgrmc1, Pgrmc2, Phb2, Phgdh, Pi4k2a, Pi4k2b, Pi4ka, Pi4kb, Pias4,
Pif1, Piga, Pigb, Pigc, Pign, Pigo, Pigq, Pigu, Pigv, Pigz, Pik3c3, Pik3r4, Pikfyve, Pip4k2c, Pip5k1a, Pisd, Pitrm1, Pklr, Pkm, Pla2g4c, Plk1, Plk2, Plpbp, Plpp4, Plpp5,
Plrg1, Pm20d1, Pmpca, Pms2, Pnkd, Pnkp, Pno1, Pnp, Pnpla6, Pnpla7, Pnpo, Pola1, Pola2, Polg, Polh, Polr1b, Polr1d, Polr1e, Polr2a, Polr2b, Polr2d, Polr2j, Polr2l, Polr3b, Polr3k,
Polrmt, Pomp, Pop1, Pop4, Por, Ppan, Ppcdc, Ppcs, Ppif, Ppip5k1, Ppip5k2, Ppp2ca, Ppp2cb, Ppp2r1a, Ppp2r1b, Ppp2r2a, Ppp2r2b, Ppp2r2c, Ppp2r2d, Ppp2r5b, Ppp2r5c, Ppp2r5d, Ppp2r5e, Ppp3ca, Ppp3cb,
Ppp3cc, Ppp3r1, Ppp3r2, Ppp4c, Ppp5c, Ppp6c, Ppp6r2, Ppp6r3, Pptc7, Prc1, Prdx1, Prdx2, Prdx3, Prdx4, Prdx5, Prdx6, Prelid3a, Prelid3b, Prkaa1, Prkaa2, Prkab1, Prkab2, Prkaca, Prkacb, Prkag1,
Prkag2, Prkag3, Prkar1b, Prkar2a, Prkar2b, Prkce, Prmt1, Prmt5, Prmt8, Prodh, Prodh2, Prpf3, Prpf31, Prpf4, Prpf8, Prps1, Prps1l1, Prps2, Prune1, Psat1, Psma2, Psma3, Psma4, Psmb2, Psmb3,
Psmb6, Psmb9, Psmc1, Psmc4, Psmc6, Psmd4, Psmd6, Psmd7, Psme4, Psph, Ptgr1, Ptgr2, Ptpa, Ptrh2, Pudp, Pum2, Pum3, Pus3, Pus7, Pycr1, Pycr2, Pygb, Pygl, Pygm, Rab11a,
Rab11b, Rab13, Rab1a, Rab8a, Rab8b, Rabac1, Rabgap1, Rabggtb, Rack1, Rad50, Rad51, Rad54b, Rad54l, Ranbp3, Ranbp6, Rangrf, Rars2, Rbbp4, Rbbp7, Rbm19, Rbm28, Rbmx2, Rbsn, Rcc1, Rcl1,
Rdh12, Rev1, Rfc1, Rfc2, Rfc5, Rfx2, Rgn, Rhoa, Rhob, Rhoc, Rhot1, Rhot2, Rictor, Rida, Riok1, Riok2, Rmnd1, Rnf14, Rngtt, Rnmt, Romo1, Rpa1, Rpap1, Rpe, Rpf1,
Rpia, Rpl10-ps3, Rpl10a, Rpl10l, Rpl11, Rpl12, Rpl13, Rpl14, Rpl15, Rpl17, Rpl18, Rpl21, Rpl22, Rpl22l1, Rpl23a, Rpl24, Rpl26, Rpl27, Rpl27a, Rpl29, Rpl30, Rpl31, Rpl32, Rpl35a, Rpl35rt,
Rpl36, Rpl36a, Rpl36al, Rpl37a, Rpl38, Rpl39, Rpl39l, Rpl4, Rpl5, Rpl6, Rpl7, Rpl7a, Rpl7l1, Rpl9, Rplp0, Rpn1, Rpp30, Rprd1a, Rprd1b, Rps10, Rps14, Rps15, Rps15a, Rps16, Rps17,
Rps21, Rps25, Rps26, Rps28, Rps6, Rps6kb2, Rps7, Rps9, Rpsa, Rptor, Rpusd2, Rraga, Rragb, Rras2, Rrm1, Rrm2, Rrm2b, Rrn3, Rrp15, Rrp36, Rrp8, Rrp9, Rsl24d1, Ruvbl1, Rwdd1,
Sacm1l, Sae1, Sars2, Sc5d, Scfd1, Sco1, Sco2, Scyl1, Sdad1, Sdha, Sdhaf2, Sdhaf3, Sdhc, Sds, Sdsl, Sec13, Sec14l5, Sec22b, Sec23a, Sec23b, Sec24a, Sec24b, Sec24c, Sec24d, Sec31a,
Sec31b, Sec61a1, Sec61a2, Sec61g, Seh1l, Sel1l, Sel1l2, Selenoi, Selenoo, Septin4, Serf2, Sergef, Sf3a1, Sf3b2, Sf3b3, Sft2d3, Sfxn3, Sfxn4, Sfxn5, Sgk2, Sgpl1, Sh3yl1, Shmt1, Shmt2, Sil1,
Sin3a, Sin3b, Sirt1, Sirt2, Sirt3, Skp1, Slc12a9, Slc13a5, Slc15a1, Slc15a4, Slc16a10, Slc16a11, Slc16a12, Slc16a13, Slc16a2, Slc16a3, Slc16a5, Slc16a6, Slc16a7, Slc20a1, Slc20a2, Slc25a10, Slc25a12, Slc25a15, Slc25a20,
Slc25a21, Slc25a26, Slc25a28, Slc25a29, Slc25a3, Slc25a31, Slc25a34, Slc25a35, Slc25a37, Slc25a39, Slc25a40, Slc25a5, Slc26a11, Slc2a1, Slc2a13, Slc2a3, Slc30a1, Slc30a10, Slc30a7, Slc33a1, Slc35b4, Slc35e1, Slc35f5, Slc36a1, Slc36a4,
Slc38a11, Slc39a13, Slc39a7, Slc47a1, Slc4a4, Slc5a5, Slc66a1, Slc7a10, Slc7a11, Slc7a13, Slc7a5, Slc7a6, Slc7a7, Slc7a8, Slc7a9, Slc8b1, Slc9a6, Slc9a9, Smap1, Smap2, Smarca1, Smarca2, Smarca4, Smarca5, Smarcad1,
Smarcd2, Smc1a, Smc1b, Smc3, Smc5, Smpdl3b, Snap91, Snip1, Snrpd1, Snrpd3, Snrpe, Snrpf, Snrpg, Snx1, Snx12, Snx2, Snx25, Snx3, Sod1, Sod2, Sord, Sorl1, Sort1, Sphk1, Sphk2,
Spo11, Spout1, Sqle, Srpk1, Srpk2, Srpk3, Srr, Srxn1, Ssrp1, Ssu72, Stag3, Stam, Stam2, Stimate, Stk24, Stk38, Stk38l, Strip1, Stt3a, Stt3b, Stx12, Stx16, Stx18, Stx7, Stxbp1,
Stxbp2, Stxbp3, Stxbp5l, Suclg1, Suco, Surf1, Surf6, Synj1, Synj2, Sys1, Taco1, Taf1, Taf10, Taf13, Taf2, Taf5, Taf5l, Taf7, Taf9, Taf9b, Tagln2, Taldo1, Tango2, Tarbp1, Tbc1d20,
Tbca, Tbcb, Tbl1x, Tbl1xr1, Tbp, Tbpl2, Tcirg1, Tdp1, Tead3, Tecr, Tecrl, Telo2, Tex10, Thada, Thnsl2, Thumpd1, Tia1, Timeless, Timm10, Timm22, Timm23, Timm8b, Timm9, Tkfc, Tlcd4,
Tldc2, Tm9sf2, Tm9sf4, Tma7, Tmco4, Tmed4, Tmed9, Tmem115, Tmem184c, Tmem33, Tmem87a, Tmem87b, Tmf1, Tnpo3, Tomm20, Tomm20l, Top3a, Tpi1, Tpk1, Tprkb, Tpt1, Trappc10, Trappc2b, Treh, Triap1,
Trip10, Trip12, Trit1, Trmt10a, Trmt10b, Trmt11, Trmt112, Trmt13, Trmt44, Trmt5, Trmu, Trrap, Tsen2, Tsg101, Tsr3, Ttc27, Ttc39a, Ttc39c, Ttc4, Tti1, Tuba1a, Tuba1b, Tuba1c, Tuba4a, Tuba8,
Tubb1, Tubb2a, Tubb2b, Tubb4a, Tubb4b, Tubb6, Tubg1, Tubg2, Tubgcp2, Tubgcp3, Tufm, Tusc3, Tvp23a, Tvp23b, Twf1, Twf2, Txnl4a, Uap1, Uap1l1, Uba52, Ubb, Ubc, Ube2c, Ube2d1, Ube2g2,
Ube2h, Ube2m, Ube2n, Ube2r2, Ube2v2, Ube3c, Ubqln4, Ubqlnl, Ubr1, Ubr2, Uchl1, Uchl3, Ufd1, Uggt1, Uggt2, Ulk1, Ulk2, Unc50, Upf2, Uprt, Uqcr10, Uqcrfs1, Uso1, Usp12, Usp14,
Usp46, Usp7, Utp11, Utp15, Utp18, Utp23, Utp3, Utp6, Vapa, Vapb, Vars2, Vbp1, Vcpkmt, Vdac1, Vdac2, Vdac3, Vps11, Vps13a, Vps13c, Vps18, Vps25, Vps28, Vps29, Vps33a, Vps33b,
Vps39, Vps45, Vps4a, Vps4b, Vps54, Vps72, Vti1a, Vti1b, Wdhd1, Wdr1, Wdr24, Wdr3, Wdr33, Wdr36, Wdr4, Wdr44, Wdr48, Wdr59, Wdr6, Wdr74, Wdr76, Wdr89, Wipi1, Wipi2, Wrnip1,
Xpc, Xpnpep1, Xpnpep2, Xpnpep3, Xpo1, Xpr1, Xrcc5, Xrn1, Xylb, Yeats4, Yif1a, Yif1b, Yipf1, Yipf6, Yjefn3, Yju2, Ykt6, Yme1l1, Ywhae, Zc3h14, Zc3h15, Zdhhc13, Zdhhc17

Study: GSE18644
